Organism: Homo sapiens
Source: Enrichr library LINCS L1000 Chem Pert
Set type: genes differentially expressed after treatment with a drug or compound
Resource: https://clue.io/

Up-regulated or higher (107):
HLF, PSPH, METRN, GNAI1, ZFPM2, COL6A3, MAGEA6, GSTM3, MAGEA3, CCL20, ITM2A, PTGS2, TMOD1, RGS1, NR4A2, MT1E, NID2, SH2D1A, LAMP3, COL9A3, REG1A, XIST, ADA2, GPX3, ATP6V1D,
TRBC1, FMO2, IGF1, FOLR1, PECAM1, SERPINA3, G0S2, CYP2E1, CXCL8, PTGS1, SERPING1, TNFAIP3, CXCL13, ZMAT3, RAB31, CELF2, VAV3, APOC2, IFITM1, THY1, RETREG1, CPE, OPTN, TFF3, RARRES2,
CYBA, IGFBP7, HLA-DQB1, PTPRC, TFPI2, RBP1, ST3GAL5, BHLHE40, PLVAP, CXCL2, SCG5, PEG3, PSENEN, HLA-DQA1, FGFR3, UCHL1, ADH1B, RRAGD, H1-2, ORAI2, ANPEP, MXRA5, EGR1, TCF4, COL11A1,
CD3D, ALDH1A2, ASPN, BHLHE41, SSR3, SLC39A6, ACKR3, SLC2A3, LAPTM4B, SELENOP, BEX1, GPR183, MXRA7, CLU, CAPN1, ENPP1, GLUL, SPARCL1, GSN, TIMP3, AMFR, SERPINF1, SNX10, LRRC17, NR3C1,
TSPAN7, LGALS3, SFRP4, SERPINA6, SERPINA1, HBE1, TMT1A

Down-regulated or lower (49):
ATP1B1, BTG1, CALML5, CANT1, CCNA2, CDC25B, CDCA4, CDK1, CEACAM5, COG2, CTBP2, DDX3Y, DUSP6, GINS1, HMGCS1, HPGD, HSPA2, HSPA8, KCNN4, KDM5D, KEAP1, KIFBP, LDLR, LTF, MCM3,
MTERF3, OSBPL10, PCNA, PLIN2, PLK1, PLPP3, POLE2, PYGB, RPS4Y1, RRM2, S100A7, S100A8, SFN, SLC12A2, SLC38A2, SLC5A6, SRGN, THUMPD1, TMPO, TPBG, TUBB3, TUBB4B, UBE2C, WEE1

Gene set: LJP006 PC3 24H-AZD-5438-10
